# CPC008 A549 6H-cvf-csc-7 brd-a32595718-10.0

Organism: Homo sapiens
Source: Enrichr library LINCS L1000 Chem Pert
Set type: genes differentially expressed after treatment with a drug or compound
Resource: https://clue.io/

Up-regulated or higher (57):
ADRA2B SLC27A3 ABI2 SQLE ZNF93 CDC14B APEX1 EN1 CDV3 CRY2 ADH5 ARHGAP35 ATF5 COPZ2 IDUA NOS3 ADCY2 SLC30A10 ATP6V0C BUB1 ULK2 NOTCH1 NPRL3 NOLC1 PLSCR4
ZNHIT1 ZRSR2 KCNK5 RFX1 ATP2B2 PLXNB1 RETREG2 PLXDC1 DPT CYP2W1 ABCC6 TRPM3 NR0B2 SPPL2B TIPARP UBQLN2 GINS3 C6orf62 TRIM13 MVB12B CCNC CHRNG OGFRL1 HAVCR1 MNAT1
SOS2 CDH3 FGF14 FBXL12 UBE2C CD33 ACD

Down-regulated or lower (28):
ABHD2 ACTL7A ADAM28 AIMP2 ANXA11 C1orf56 CACNA1I CALM1 CENPC CREBZF DRAM1 EED EML3 ERN1 FAM135A FXYD7 FZD7 GCNT3 GPATCH8 HOOK2 KIF14 MELK NOSIP NRG1 RNPS1
VEGFD WASHC3 ZNF132
